Organism: Homo sapiens
Source: Harmonizome dataset Carcinogenome Chemical Perturbation Carcinogenicity Signatures
Set type: small molecule perturbation
Association: gene-small molecule perturbation associations by differential expression of gene following small molecule perturbation
Measurement: gene expression by L1000 assay

Increased expression (14):
SPAG4, ABCC5, AGR2, EDEM1, ADO, FGFR4, CEBPD, HBB, SLC30A9, CGRRF1, COMP, ACAA1, CYB5A, EPHB2

Decreased expression (19):
- TM9SF3 (transmembrane 9 superfamily member 3)
- PCNA (proliferating cell nuclear antigen)
- NGRN (neugrin, neurite outgrowth associated)
- HMG20B (high mobility group 20B)
- CD58 (CD58 molecule)
- TRAPPC3 (trafficking protein particle complex subunit 3)
- TES (testin LIM domain protein)
- CAB39 (calcium binding protein 39)
- CDC20 (cell division cycle 20)
- TUBA4A (tubulin alpha 4a)
- KDM3A (lysine demethylase 3A)
- ISOC1 (isochorismatase domain containing 1)
- KIZ (kizuna centrosomal protein)
- TARBP1 (tRNA guanosine 2 -O-methyltransferase TARBP1)
- HSPA8 (heat shock protein family A (Hsp70) member 8)
- CORO1A (coronin 1A)
- RBM34 (RNA binding motif protein 34)
- BECN1 (beclin 1)
- QTRT1 (queuine tRNA-ribosyltransferase catalytic subunit 1)

Gene set: CRCGN017_MCF10A.TP53.M_24H:G09
1-phenyl-2-thiourea 11.39 um perturbation at 24 h in MCF10A.TP53.M (Carcinogenome)
